LJP008 MCF7 24H-PD-0325901-3.33
Homo sapiens, Enrichr library LINCS L1000 Chem Pert

Set type: genes differentially expressed after treatment with a drug or compound
Resource: https://clue.io/

Up-regulated or higher (59):
SLPI, SFTPD, AMDHD2, MVP, MICALL1, WFS1, SFRP1, GATA3, RABGAP1L, ISG15, VDAC1, GSTA4, PBXIP1, HOXA5, ACTN4, PLA1A, LAMP3, SCGB1A1, GPER1, CAPN3, EGFL6, PURA, CDK2AP2, OBSL1, GSTM3,
RPS11, CA1, HPGD, SFTPA2, AOC1, IGFBP2, AQP1, PRAME, HEBP1, BBOX1, DNAJB2, LRRFIP1, PNP, AMIGO2, S100A4, GHR, SFTPC, NEDD9, SAP18, GSTA1, TXNIP, ZMYM2, IFI44, LPCAT1, HSPB8,
ARMCX6, MTCL1, RASSF2, ANK3, GGT1, FOLR1, NDRG1, SFTPB, CTSH

Down-regulated or lower (47):
- ADA2 (adenosine deaminase 2)
- AGPAT5 (1-acylglycerol-3-phosphate O-acyltransferase 5)
- ANXA1 (annexin A1)
- AZGP1 (alpha-2-glycoprotein 1, zinc-binding)
- BEX1 (brain expressed X-linked 1)
- C6orf62 (chromosome 6 open reading frame 62)
- CBFB (core-binding factor subunit beta)
- CCK (cholecystokinin)
- CCN2 (cellular communication network factor 2)
- CD200 (CD200 molecule)
- CD36 (CD36 molecule (CD36 blood group))
- CEMIP (cell migration inducing hyaluronidase 1)
- CHIC2 (cysteine rich hydrophobic domain 2)
- COL10A1 (collagen type X alpha 1 chain)
- COL11A1 (collagen type XI alpha 1 chain)
- COL8A2 (collagen type VIII alpha 2 chain)
- COMP (cartilage oligomeric matrix protein)
- CPE (carboxypeptidase E)
- CXCL1 (C-X-C motif chemokine ligand 1)
- CXCL2 (C-X-C motif chemokine ligand 2)
- CXCL8 (C-X-C motif chemokine ligand 8)
- DUSP4 (dual specificity phosphatase 4)
- EIF5 (eukaryotic translation initiation factor 5)
- EIF5A (eukaryotic translation initiation factor 5A)
- ENPP1 (ectonucleotide pyrophosphatase/phosphodiesterase 1)
- FOSL1 (FOS like 1, AP-1 transcription factor subunit)
- G0S2 (G0/G1 switch 2)
- HMGB2 (high mobility group box 2)
- ID1 (inhibitor of DNA binding 1)
- IFRD2 (interferon related developmental regulator 2)
- INPP4B (inositol polyphosphate-4-phosphatase type II B)
- LRRC15 (leucine rich repeat containing 15)
- MT1E (metallothionein 1E)
- NR4A2 (nuclear receptor subfamily 4 group A member 2)
- ODC1 (ornithine decarboxylase 1)
- PDE4B (phosphodiesterase 4B)
- PLAU (plasminogen activator, urokinase)
- POLG2 (DNA polymerase gamma 2, accessory subunit)
- PTX3 (pentraxin 3)
- SLC11A2 (solute carrier family 11 member 2)
- SOX9 (SRY-box transcription factor 9)
- TGIF1 (TGFB induced factor homeobox 1)
- THBS2 (thrombospondin 2)
- TMEM158 (transmembrane protein 158)
- XIST (X inactive specific transcript)
- YME1L1 (YME1 like 1 ATPase)
- ZSCAN18 (zinc finger and SCAN domain containing 18)
